Organism: Homo sapiens
Source: Harmonizome dataset Carcinogenome Chemical Perturbation Carcinogenicity Signatures
Set type: small molecule perturbation
Association: gene-small molecule perturbation associations by differential expression of gene following small molecule perturbation
Measurement: gene expression by L1000 assay

Increased expression (7):
SMIM40, STAP2, FBXL12, TSPAN6, PDIA5, TIAM1, NPY1R

Decreased expression (8):
DIPK1A, ANXA3, MRPS2, TM9SF3, MACF1, IGFBP7, KRT14, NACC2

Set: CRCGN015_MCF10A_48H:D18
n-butyl chloride 11.44 um perturbation at 48 h in MCF10A (Carcinogenome)
